Gene set: KU-C104227
Species: Homo sapiens
Database: Enrichr library LINCS L1000 Chem Pert Consensus Sigs
Set type: genes differentially expressed after treatment with a drug or compound
Resource: https://maayanlab.cloud/sigcom-lincs/#/Download

Up-regulated or higher (242):
SORL1, PLCB3, MT1E, CAMKK2, VNN1, ASB13, SNX10, AGRN, FBN2, UPP1, TGFBR2, DFFA, PSMD2, CLDN10, GABRP, PFKM, COL6A1, CD9, KRT16, TM4SF1, FAM193B, TRIB3, MT1X, ECHDC3, CHST15,
BCL2L1, ADIPOQ, VCAM1, XPOT, HOXC4, LAMB3, DNTT, FST, CDH3, OGT, BPGM, FXYD5, BLNK, L1TD1, EPCAM, COG2, VTCN1, MT1HL1, NAV2, CTSG, AMIGO2, PIK3C2B, LPCAT1, DSG2, RAB20,
REG1A, KHNYN, AMDHD2, PDE2A, STAT6, S100A14, ARL4A, TFPI2, SSBP2, PERP, MMP7, ANPEP, CD53, DLD, NR2C1, KCNK1, ALDH2, TOM1L1, SLC12A7, CDK5RAP3, MICAL1, OXTR, CAPG, CREB1, TTC3,
CTNND1, PHC1, PLEKHF2, ZSCAN18, JCHAIN, ANXA4, PSAT1, ZNF93, SLC75A1, HILPDA, CPB1, GAS6, FBP1, CDC20, CHI3L1, LGR4, DUS4L, G0S2, TTC39A, MAOB, SIAH2, NES, CA12, CYP3A5, ANO1,
HMG20B, MYC, SHB, ANXA3, XPO7, CDKN2C, LGALS3, PRC1, TES, PLAAT3, ZNF217, DEPP1, PEG10, CASP8, MT1G, CDH1, FXYD2, GAL, TRIM29, SERPINA1, SHMT2, CIB1, TNS3, ARG1, FCHO1,
MET, BIRC7, SLC3A1, UGCG, NLRP2, MT1F, VAT1, CHAC1, GATA6, RBP4, GAB2, EVA1B, ADA, ALOX5, SMC1A, RPL10, AMOTL2, PRMT5, TMPRSS3, ZFP36L2, SULT1C2, CAMK2N1, FGB, TGIF1, PXDN,
MGLL, TACSTD2, SOX9, DSP, SCG5, TFF2, SINHCAF, PIK3CD, DDIT4, IMPA2, PCK2, TNS1, ALDOB, HOXB6, CARD10, PRSS3, FADD, MZB1, ALAS2, SLC38A1, LGALS4, ADGRG6, TMEM176B, AHNAK2, SFRP1,
FEZ1, MT2A, KRT18, CX3CL1, IVNS1ABP, SPINT2, KRT14, ZNF22, CASP1, GLS, ZNF83, SDC4, PNMA8A, SERPINE1, ARMCX2, KRT19, LYZ, MYOF, ASNS, TMEM176A, KRT17, NREP, OLFM4, MTERF3, ZNF91,
AP2B1, PAXIP1, CHMP4A, IDH2, WSB1, MT1H, SPON2, ADIRF, DUSP5, MCOLN1, VPS72, TBC1D16, KDELR3, RTL8C, AREG, S100A8, CRYBG1, MLPH, KRT5, PDZK1IP1, PLIN1, MYRF, ALB, DEFB1, STC2,
PLBD1, MYO5C, ZNF43, PHGDH, GALNT6, NANOG, SIRT3, SAMSN1, TFF1, TGDS, APOB, RBPMS, BACE2, PHLDA1, CCR7, NMU, ZNF586

Down-regulated or lower (247):
ABAT, ABCA8, ABCB6, ABLIM1, ACSL5, ACTN2, ACYP2, ADM, ADORA2B, AGTR1, AKR1B1, AKR1B10, ALDH1A3, ALDH3A1, ALDH3A2, AMACR, ANKRD10, ANO3, ANXA1, AQP3, AQP4, AQP8, ARC, ATF5, ATP6V1D,
BAG3, BASP1, BMP7, BRD2, C1R, C3, CADM1, CALCA, CALHM2, CASP2, CASP7, CAST, CBR3, CCNB1, CDH19, CDH2, CEACAM1, CEACAM5, CEACAM7, CEMIP, CFH, CH25H, CHP1, CHST1, CLCA4,
CLEC2B, CNP, CNR1, COCH, COL15A1, COL3A1, COMP, COX7B, CRK, CSGALNACT1, CSNK2A2, CST1, CST2, CST3, CST4, CXCL13, CXCL8, DBI, DCN, DDX3Y, DEGS1, DNAJA1, DPYSL3, DST, DYNLL1,
EDN3, EIF1AY, EIF2S1, ELOVL5, EMP1, ENAH, ENTPD3, EPHA3, EPHA4, EPHX1, FABP5, FAIM2, FAM171A1, FASTKD5, FCER1A, FERMT2, FGL2, FYB1, FZD10, G3BP1, GAD1, GCH1, GGH, GJA1, GLCE,
GNAS, GPRC5A, GPX2, GRIA2, GRWD1, GSTZ1, HDAC4, HIGD1A, HMGCS1, HMOX1, HSPA1A, HSPA2, HSPA8, HSPB8, HSPH1, ICAM4, IFI6, IGFBP2, IGFBP5, IL6, IRS2, ISG20, ITFG1, JUNB, KDM5D,
KRT13, KRT23, KRT6A, LHFPL6, LIMCH1, LMO3, LRIG1, LRP4, LXN, MAF, MAP7, MBD2, MBOAT7, ME1, MERTK, MGST2, MLLT3, MYH11, NCAM1, NEK7, NELL2, NOSIP, NR2F2, NR4A2, NRCAM,
NRGN, NRN1, OAS1, OAS3, OPHN1, PARM1, PCDH9, PCSK1, PDLIM3, PGAM1, PIN1, PLAT, PLCB4, PLOD2, PLPP1, PMP22, PNMA2, POPDC3, PPP2R3C, PPP3CA, PRAME, PRKACB, PSMA7, PSMD6, PTCH1,
PTPRM, PTPRN2, PUF60, RBP1, RCN1, REEP1, RHOBTB3, RNASE6, RNF167, ROBO1, RPS4Y1, RPS6KA5, RSAD2, SARAF, SATB2, SCD, SCD5, SCG2, SERPINB3, SERPINB4, SERPINF1, SERPINI1, SFRP4, SGK1, SHOX2,
SLC26A2, SLC30A1, SLC35G2, SLC39A8, SLIRP, SNTB2, SOBP, SORBS2, SPARC, SPARCL1, SPOCK1, SPRR3, SQLE, SREBF1, SRPRB, STAR, SYNE1, SYT1, TAC1, TBC1D31, TDP2, TENT5A, TGFBI, TGFBR3, TLR4,
TMED5, TMEM47, TMEM70, TMEM87A, TMPRSS4, TNFAIP6, TNFSF10, TOB2, TPPP3, TRIB2, TRPM4, TXN, TXNDC9, UGDH, UQCRQ, USP18, VLDLR, VPS28, YTHDF1, ZIC1, ZMPSTE24, ZSCAN31
